# FLI1 KD HUMAN GSE27524 CREEDSID GENE 1605 DOWN

Organism: Homo sapiens
Source: ChEA3 benchmark signatures
Content: genes that go down after a single transcription factor is knocked out, knocked down or overexpressed (GEO study)

Genes (219):
ORC6, TSPAN8, CXADR, UTS2, CLN6, RPP25, RHOH, SHISAL1, PADI2, BRCA1, NEIL3, CXCR4, BRIP1, IL1RAP, NCAPH, GYG2, DNAJC9, PNO1, TIPIN, ADGRG2, RUBCNL, NEMP1, RIBC2, POLQ, SLC5A6,
RFC5, SSX2B, XRCC3, ERCC6L, OSBPL3, KIT, CHRNA5, SLCO5A1, PEG3, NPY5R, POU4F1, NIP7, OBI1, POLR3K, CDC6, BYSL, PTGER3, RRM2, CDC25A, ADAMTS1, EXOSC9, VRK1, RANGAP1, ZNF124, NPY1R,
AUNIP, CNTNAP2, CTPS1, MCM4, FZD1, TFAM, PMCH, BMAL2, LMNB1, NKX2-2, CHAF1A, ARC, PKMYT1, DLG2, EPB41, DTL, GEMIN4, SLC26A2, ASF1B, BCL11B, NDUFAF4, CDH8, CCDC86, XPO4, PLK4,
BRIX1, NUDT15, TPSB2, PDSS1, MRS2, RRP9, PKP1, AEN, PWP2, ZBTB16, ZNF239, KMO, DCTPP1, PPIF, GINS4, SLC24A3, CHEK2, CLDN1, HOOK1, CENPM, TBC1D5, EXO1, KALRN, HELLS, JCAD,
CER1, CSPG5, ABHD6, DKK2, RNF141, MCM10, STEAP1, BCL7A, ALPL, POLE, PLS1, DAB1, FEN1, WDHD1, THEM6, GINS1, NPR3, PCDH8, ADRB3, MCM3, TRPM4, ATAD2, CPB2, MARCHF1, NR0B1,
POLA2, NAA15, CHEK1, TFEC, RCC1, CCNF, OIP5, DDX11, C7, POP1, USB1, SORD, RFC2, UBE2G2, XAGE1B, PENK, PRKCB, DCLRE1A, BID, ADRA1D, CDC45, MCM2, CENPN, DCLRE1B, BLM,
CDT1, HHEX, IFRD2, ORC1, WDR77, RFWD3, E2F1, MCM7, DAPK1, RAP1GAP, ETS2, GINS2, TFRC, RBL1, CENPI, SLC29A1, SLC68A1, CHN2, MAK16, E2F8, OSTM1, WDR76, DNA2, TEX30, UTP20,
MPHOSPH6, NASP, GNA14, URB2, PUS1, MCM6, POU1F1, CHAF1B, SLC25A10, FAS, ARHGAP11A, DGKG, ARHGAP19, NDC1, AMOTL2, POLE2, LMO3, MYBBP1A, MCM5, MRTO4, IGF1, TTLL12, SUV39H2, BRCA2, POLA1,
PPP1R1A, TRIP13, CEP72, SKP2, GFRA2, CITED2, RRS1, CALCB, FLI1, RNFT2, CLSTN2, TEAD4, GINS3, MYBL2, RFC3, CCND1, COCH, PPAN, NPY
